Increased/decreased drug resistance in hTERT-RPE1, MNNG 100.0 nM
Homo sapiens, BioGRID ORCS

KO of genes with a negative Z-score confers sensitivity to drug KO of genes with a positive Z-score confers resistance to drug

Cells: hTERT-RPE1 (Retinal Pigment Epithelium Cell Line)
Setup: Drug Exposure, 18 Days, MNNG 100.0 nM
Phenotype: response to chemicals
Library: Toronto Knockout version 3 (TKOv3) (CRISPRn, knockout, Cas9)
Format: Pool, positive and negative selection
Genes scored: 17380
Analysis: DrugZ
Hit criterion: Score.1 (Z-score) < -3.0 OR Score.1 (Z-score) > 6.0
Study: Olivieri M (2020), PMID 32649862

Hits (137):
- FAAP100 (FA core complex associated protein 100): Z-score -21.4
- FANCA (FA complementation group A): Z-score -20.1
- FANCI (FA complementation group I): Z-score -17.4
- FANCD2 (FA complementation group D2): Z-score -17.3
- FANCF (FA complementation group F): Z-score -16.8
- TXNDC17 (thioredoxin domain containing 17): Z-score -16.7
- FANCC (FA complementation group C): Z-score -15.8
- FANCB (FA complementation group B): Z-score -15.5
- FAAP24 (FA core complex associated protein 24): Z-score -14.6
- UBE2T (ubiquitin conjugating enzyme E2 T): Z-score -14.1
- KEAP1 (kelch like ECH associated protein 1): Z-score -13.4
- FANCL (FA complementation group L): Z-score -13.3
- FANCG (FA complementation group G): Z-score -13.2
- FANCE (FA complementation group E): Z-score -12.7
- RAD18 (RAD18 E3 ubiquitin protein ligase): Z-score -11.5
- UBA3 (ubiquitin like modifier activating enzyme 3): Z-score -10.1
- LIG1 (DNA ligase 1): Z-score -9.78
- FANCM (FA complementation group M): Z-score -9.2
- UBE2M (ubiquitin conjugating enzyme E2 M): Z-score -9.05
- CAND1 (cullin associated and neddylation dissociated 1): Z-score -8.46
- PTPA (protein phosphatase 2 phosphatase activator): Z-score -8.29
- MCM9 (minichromosome maintenance 9 homologous recombination repair factor): Z-score -8.25
- PPP1R8 (protein phosphatase 1 regulatory subunit 8): Z-score -8.2
- MCM8 (minichromosome maintenance 8 homologous recombination repair factor): Z-score -7.91
- KPNA2 (karyopherin subunit alpha 2): Z-score -7.55
- CELF1 (CUGBP Elav-like family member 1): Z-score -7.53
- RFWD3 (ring finger and WD repeat domain 3): Z-score -7.07
- BTAF1 (B-TFIID TATA-box binding protein associated factor 1): Z-score -7.04
- CYB5R4 (cytochrome b5 reductase 4): Z-score -6.93
- HUS1 (HUS1 checkpoint clamp component): Z-score -6.8
- HIRA (histone cell cycle regulator): Z-score -6.7
- TIPRL (TOR signaling pathway regulator): Z-score -6.66
- NAE1 (NEDD8 activating enzyme E1 subunit 1): Z-score -6.65
- RMI2 (RecQ mediated genome instability 2): Z-score -6.62
- HROB (homologous recombination factor with OB-fold): Z-score -6.39
- SLX4 (SLX4 structure-specific endonuclease subunit): Z-score -6.18
- AMBRA1 (autophagy and beclin 1 regulator 1): Z-score -6.02
- RAD51D (RAD51 paralog D): Z-score -6
- NAA30 (N-alpha-acetyltransferase 30, NatC catalytic subunit): Z-score -5.95
- DCLRE1A (DNA cross-link repair 1A): Z-score -5.94
- EXO1 (exonuclease 1): Z-score -5.88
- PTBP1 (polypyrimidine tract binding protein 1): Z-score -5.78
- RAD1 (RAD1 checkpoint DNA exonuclease): Z-score -5.77
- ESCO1 (establishment of sister chromatid cohesion N-acetyltransferase 1): Z-score -5.77
- ATAD5 (ATPase family AAA domain containing 5): Z-score -5.57
- CCAR1 (cell division cycle and apoptosis regulator 1): Z-score -5.54
- FBXW7 (F-box and WD repeat domain containing 7): Z-score -5.5
- SETD2 (SET domain containing 2, histone lysine methyltransferase): Z-score -5.49
- CNOT2 (CCR4-NOT transcription complex subunit 2): Z-score -5.25
- CTDSPL2 (CTD small phosphatase like 2): Z-score -5.17
- HUWE1 (HECT, UBA and WWE domain containing E3 ubiquitin protein ligase 1): Z-score -5.13
- DDX11 (DEAD/H-box helicase 11): Z-score -5.1
- VPS37A (VPS37A subunit of ESCRT-I): Z-score -4.98
- RTEL1 (regulator of telomere elongation helicase 1): Z-score -4.95
- RNASEH2A (ribonuclease H2 subunit A): Z-score -4.89
- TAF13 (TATA-box binding protein associated factor 13): Z-score -4.87
- ATM (ATM serine/threonine kinase): Z-score -4.85
- ATG9A (autophagy related 9A): Z-score -4.76
- ANAPC15 (anaphase promoting complex subunit 15): Z-score -4.73
- TAF11 (TATA-box binding protein associated factor 11): Z-score -4.7
- FBXO11 (F-box protein 11): Z-score -4.59
- CUL3 (cullin 3): Z-score -4.56
- PAXIP1 (PAX interacting protein 1): Z-score -4.51
- PAGR1 (PAXIP1 associated glutamate rich protein 1): Z-score -4.48
- SERF2 (small EDRK-rich factor 2): Z-score -4.48
- ENY2 (ENY2 transcription and export complex 2 subunit): Z-score -4.48
- CCS (copper chaperone for superoxide dismutase): Z-score -4.45
- CENPX (centromere protein X): Z-score -4.4
- ARMC5 (armadillo repeat containing 5): Z-score -4.38
- RPRD1B (regulation of nuclear pre-mRNA domain containing 1B): Z-score -4.36
- GABPB1 (GA binding protein transcription factor subunit beta 1): Z-score -4.35
- PRPF39 (pre-mRNA processing factor 39): Z-score -4.31
- TGFBR2 (transforming growth factor beta receptor 2): Z-score -4.31
- RAD17 (RAD17 checkpoint clamp loader component): Z-score -4.16
- CABIN1 (calcineurin binding protein 1): Z-score -4.09
- PUM1 (pumilio RNA binding family member 1): Z-score -4.08
- CDK2 (cyclin dependent kinase 2): Z-score -4.06
- LRWD1 (leucine rich repeats and WD repeat domain containing 1): Z-score -4.05
- FIRRM (FIGNL1 interacting regulator of recombination and mitosis): Z-score -4.02
- NAA35 (N-alpha-acetyltransferase 35, NatC auxiliary subunit): Z-score -3.97
- DHX9 (DExH-box helicase 9): Z-score -3.95
- ESCO2 (establishment of sister chromatid cohesion N-acetyltransferase 2): Z-score -3.92
- NXT1 (nuclear transport factor 2 like export factor 1): Z-score -3.84
- FAAP20 (FA core complex associated protein 20): Z-score -3.81
- RAD51B (RAD51 paralog B): Z-score -3.75
- WDR48 (WD repeat domain 48): Z-score -3.73
- RMI1 (RecQ mediated genome instability 1): Z-score -3.72
- FEN1 (flap structure-specific endonuclease 1): Z-score -3.72
- MAU2 (MAU2 sister chromatid cohesion factor): Z-score -3.7
- ARIH1 (ariadne RBR E3 ubiquitin protein ligase 1): Z-score -3.69
- STAG1 (STAG1 cohesin complex component): Z-score -3.67
- ERCC1 (ERCC excision repair 1, endonuclease non-catalytic subunit): Z-score -3.66
- DBF4 (DBF4-CDC7 kinase regulatory subunit): Z-score -3.64
- RAD9A (RAD9 checkpoint clamp component A): Z-score -3.63
- PIAS1 (protein inhibitor of activated STAT 1): Z-score -3.63
- DDX42 (DEAD-box helicase 42): Z-score -3.62
- POLH (DNA polymerase eta): Z-score -3.61
- NPLOC4 (NPL4 homolog, ubiquitin recognition factor): Z-score -3.59
- WDR83 (WD repeat domain 83): Z-score -3.58
- SKA2 (spindle and kinetochore associated complex subunit 2): Z-score -3.58
- ORC6 (origin recognition complex subunit 6): Z-score -3.57
- PKMYT1 (protein kinase, membrane associated tyrosine/threonine 1): Z-score -3.56
- SENP1 (SUMO specific peptidase 1): Z-score -3.54
- CHAF1A (chromatin assembly factor 1 subunit A): Z-score -3.53
- FIGNL1 (fidgetin like 1): Z-score -3.51
- HSP90AB1 (heat shock protein 90 alpha family class B member 1): Z-score -3.5
- XRCC2 (X-ray repair cross complementing 2): Z-score -3.48
- MNS1 (meiosis specific nuclear structural 1): Z-score -3.47
- INTS10 (integrator complex subunit 10): Z-score -3.47
- CFAP20 (cilia and flagella associated protein 20): Z-score -3.47
- RNF111 (ring finger protein 111): Z-score -3.47
- GIGYF2 (GRB10 interacting GYF protein 2): Z-score -3.42
- GTF2F1 (general transcription factor IIF subunit 1): Z-score -3.41
- XRCC1 (X-ray repair cross complementing 1): Z-score -3.38
- SAMD1 (sterile alpha motif domain containing 1): Z-score -3.37
- GLMN (glomulin): Z-score -3.36
- STAG2 (STAG2 cohesin complex component): Z-score -3.35
- TAF8 (TATA-box binding protein associated factor 8): Z-score -3.34
- CNOT1 (CCR4-NOT transcription complex subunit 1): Z-score -3.29
- ERCC4 (ERCC excision repair 4, endonuclease catalytic subunit): Z-score -3.27
- EAPP (E2F associated phosphoprotein): Z-score -3.26
- ATXN7L3 (ataxin 7 like 3): Z-score -3.25
- USP1 (ubiquitin specific peptidase 1): Z-score -3.25
- CHERP (calcium homeostasis endoplasmic reticulum protein): Z-score -3.22
- CTSH (cathepsin H): Z-score -3.17
- CLASRP (CLK4 associating serine/arginine rich protein): Z-score -3.16
- SERINC4 (serine incorporator 4): Z-score -3.13
- CCNF (cyclin F): Z-score -3.12
- ORC2 (origin recognition complex subunit 2): Z-score -3.12
- TMOD3 (tropomodulin 3): Z-score -3.09
- PDS5B (PDS5 cohesin associated factor B): Z-score -3.08
- PCBP1 (poly(rC) binding protein 1): Z-score -3.02
- ZFAT (zinc finger and AT-hook domain containing): Z-score -3.02
- PCNP (PEST proteolytic signal containing nuclear protein): Z-score -3.01
- ACTR1A (actin related protein 1A): Z-score -3.01
- MSH2 (mutS homolog 2): Z-score 6.92
- MSH6 (mutS homolog 6): Z-score 7.74
